Gene set: Neratinib_NCI-H661
Species: Homo sapiens
Database: Harmonizome dataset Tahoe Therapeutics Tahoe 100M Perturbation Atlas
Description: Neratinib perturbation in NCI-H661 cell line (Tahoe Therapeutics)
Set type: drug perturbation
Association: gene-drug perturbation associations by differential expression of gene following drug perturbation
Measurement: gene expression by RNA-seq

Increased expression (100):
PTMA HSP90AA1 NFKBIA PABPC1 POTEF HSP90AB1 PCBP2 CANX TSC22D2 B2M PDIA6 TPM3 KMT2E ANP32B CBX3 SFRP4 HSP90B1 SLC2A3 KTN1 HSPD1 ISG15 NTM SET ZFP36L1 PFN1
GALNTL6 RPS12 HMGCS1 FBL APLP2 TMEM87A NPM1 EZR PDIA3 EEF2 TMBIM6 KDM6A TOMM20 NUCKS1 SERBP1 CNRIP1 MLEC EIF5AL1 PRKCI IARS2 JUN PTPN12 UBXN4 UBE2K HNRNPDL
CYP51A1 GPBP1 NARS1 DDIT4 YWHAE NOP58 ID1 PCCA PPP3R1 ZFP36 GSPT1 DICER1 SFTPA2 RAB6A RPL37A RPN2 SUPT16H GART UBE2B MTHFD2 ANKRD11 ACSL3 SNX3 GAP43 EIF4G2
EIF5B RPS6 FNDC3B PPP4R1 SOS2 RPL21 RPL11 NFE2L1 RPS27 TRIM37 SCAF4 ROBO2 ADGRL1 HNRNPU MBNL2 RBPJ HSPA9 UBP1 PSMA7 CCDC88A RPL3 EPRS1 CD46 SERPINE1 MSI2

Decreased expression (100):
ERBB4, CDH10, ADGRL2, COL5A2, TENM3, CDH6, IMMP2L, FOXP2, CADM2, VIM, DST, HSPA5, COL11A1, RALGAPA1, BACH2, ADGRV1, MEIS2, RBMS3, COL3A1, SEMA3C, PCLO, PARD3B, PDGFC, PBX3, TAS2R14,
GNB1, ROBO1, NFIA, TRPS1, PRKD1, ZFAND3, GPC3, ACTG1, ZNF608, H1-0, HMGA2, G2E3, NCAM2, AHNAK, SMYD3, LIN28B, GULP1, RERE, UACA, SHROOM3, ANK2, DMD, TNRC6B, DNAJC1, CENPE,
ZFPM2, DDAH1, VCL, EMP1, PLEKHG1, EIF3H, MKI67, ARL6IP1, CAMKMT, PCDH9, FIGN, ZNF385D, METAP2, JMJD1C, WSB1, NR2F1, DPYD, DCBLD2, RAD21, AGTPBP1, NIPBL, MEF2C, HS6ST2, BPTF, NFE2L2,
AP3B1, TMTC2, SEMA3A, SYT1, ANKRD33B, COLGALT2, HMGB2, GREB1L, RBM20, SIK2, PALM2AKAP2, PPFIA1, SEMA3E, VPS13B, COL1A2, RAB31, HS3ST5, LRRC4C, ABCA1, WDR70, HP1BP3, OSBPL10, PDE4D, ECT2, AK1
